Gene set: trichostatin A-5441
Species: Homo sapiens
Database: Harmonizome dataset CMAP Signatures of Differentially Expressed Genes for Small Molecules
Set type: small molecule perturbation
Association: gene-small molecule associations by differential expression of gene following small molecule perturbation
Measurement: gene expression by microarray

Increased expression (97):
- ACSBG1 (acyl-CoA synthetase bubblegum family member 1)
- ADD3 (adducin 3)
- ADM (adrenomedullin)
- AHNAK2 (AHNAK nucleoprotein 2)
- ALDOC (aldolase, fructose-bisphosphate C)
- ANG (angiogenin)
- ANGPTL4 (angiopoietin like 4)
- ARMCX2 (armadillo repeat containing X-linked 2)
- BAIAP3 (BAI1 associated protein 3)
- BMERB1 (bMERB domain containing 1)
- CAVIN1 (caveolae associated protein 1)
- CDH18 (cadherin 18)
- CDKN2D (cyclin dependent kinase inhibitor 2D)
- CEP112 (centrosomal protein 112)
- CLGN (calmegin)
- CORO1A (coronin 1A)
- CRISPLD2 (cysteine rich secretory protein LCCL domain containing 2)
- CXADR (CXADR cell adhesion molecule)
- CYLD (CYLD lysine 63 deubiquitinase)
- CYP46A1 (cytochrome P450 family 46 subfamily A member 1)
- DHRS2 (dehydrogenase/reductase 2)
- DIXDC1 (DIX domain containing 1)
- DLX2 (distal-less homeobox 2)
- DNAJC12 (DnaJ heat shock protein family (Hsp40) member C12)
- DNAJC6 (DnaJ heat shock protein family (Hsp40) member C6)
- DPF1 (double PHD fingers 1)
- DPYSL4 (dihydropyrimidinase like 4)
- EFNB3 (ephrin B3)
- FAM13A (family with sequence similarity 13 member A)
- FKBP1B (FKBP prolyl isomerase 1B)
- FSCN1 (fascin actin-bundling protein 1)
- FYN (FYN proto-oncogene, Src family tyrosine kinase)
- GEM (GTP binding protein overexpressed in skeletal muscle)
- GLDC (glycine decarboxylase)
- GLRX (glutaredoxin)
- GRK5 (G protein-coupled receptor kinase 5)
- HEY1 (hes related family bHLH transcription factor with YRPW motif 1)
- HOXA1 (homeobox A1)
- ITM2C (integral membrane protein 2C)
- ITPR1 (inositol 1,4,5-trisphosphate receptor type 1)
- KIF13B (kinesin family member 13B)
- KIF5C (kinesin family member 5C)
- LIMA1 (LIM domain and actin binding 1)
- LYST (lysosomal trafficking regulator)
- MAP1B (microtubule associated protein 1B)
- MAPRE2 (microtubule associated protein RP/EB family member 2)
- MLF1 (myeloid leukemia factor 1)
- MMD (monocyte to macrophage differentiation associated)
- MXRA7 (matrix remodeling associated 7)
- NAP1L3 (nucleosome assembly protein 1 like 3)
- NES (nestin)
- NPC1 (NPC intracellular cholesterol transporter 1)
- NXN (nucleoredoxin)
- OASL (2'-5'-oligoadenylate synthetase like)
- OTULINL (OTU deubiquitinase with linear linkage specificity like)
- PADI3 (peptidyl arginine deiminase 3)
- PAIP2B (poly(A) binding protein interacting protein 2B)
- PBXIP1 (PBX homeobox interacting protein 1)
- PIK3CD (phosphatidylinositol-4,5-bisphosphate 3-kinase catalytic subunit delta)
- PLCG2 (phospholipase C gamma 2)
- PMEL (premelanosome protein)
- PPP2R5B (protein phosphatase 2 regulatory subunit B'beta)
- PRPH (peripherin)
- RAI2 (retinoic acid induced 2)
- RGL1 (ral guanine nucleotide dissociation stimulator like 1)
- RGS2 (regulator of G protein signaling 2)
- RPL3L (ribosomal protein L3 like)
- RTN2 (reticulon 2)
- RUNDC3B (RUN domain containing 3B)
- SAT1 (spermidine/spermine N1-acetyltransferase 1)
- SELENOP (selenoprotein P)
- SERPINB5 (serpin family B member 5)
- SERPINB9 (serpin family B member 9)
- SERPINI1 (serpin family I member 1)
- SH3GL3 (SH3 domain containing GRB2 like 3, endophilin A3)
- SIRT4 (sirtuin 4)
- SLC17A7 (solute carrier family 17 member 7)
- SLC30A3 (solute carrier family 30 member 3)
- ST3GAL5 (ST3 beta-galactoside alpha-2,3-sialyltransferase 5)
- STON1 (stonin 1)
- STX2 (syntaxin 2)
- STXBP1 (syntaxin binding protein 1)
- SYT11 (synaptotagmin 11)
- TBXA2R (thromboxane A2 receptor)
- TENT5C (terminal nucleotidyltransferase 5C)
- TMSB15A (thymosin beta 15A)
- TUBA4A (tubulin alpha 4a)
- TUFT1 (tuftelin 1)
- ULBP2 (UL16 binding protein 2)
- USP2 (ubiquitin specific peptidase 2)
- WDR19 (WD repeat domain 19)
- WDR47 (WD repeat domain 47)
- WIPI1 (WD repeat domain, phosphoinositide interacting 1)
- ZBTB18 (zinc finger and BTB domain containing 18)
- ZCCHC24 (zinc finger CCHC-type containing 24)
- ZDHHC11 (zDHHC palmitoyltransferase 11)
- ZNF204P (zinc finger protein 204, pseudogene)

Decreased expression (100):
IRX5, GPR87, PTPN9, ZNF675, LRFN4, MYC, FAIM, HOXC11, INHBB, ADNP, TMEM268, SNHG20, COIL, BCL11B, AMIGO2, TMEM39B, MID1IP1, SMYD5, SOX12, EGR3, GABPB1, CBFA2T3, VPS54, SFMBT1, TSKU,
XBP1, FJX1, ZMIZ1, IRS1, POGK, TGFB3, SCRN1, BATF, DHRS3, SPRYD7, ZNF787, EXOSC10, ZNF692, CDC50B, UBTF, CXCL12, MAGEF1, TRIM16, ACKR3, LMNB1, CISH, KAT2A, GMEB1, DNAJC17, LANCL2,
CBR3, YJU2, TBL1XR1, SLC6A14, KRI1, BRINP3, SMPD2, NSMAF, SREK1, NFKB1, ERMAP, MPPED2, PPAN, ADRA2C, RBM23, RASGRP1, SMAD7, ARHGEF16, TTC27, TRIB3, SEMA4C, TSSC4, LUC7L2, MCM9, FOXA1,
AKAP8, GTF2IRD1, STC2, MSL1, CTCF, ZIC1, NRIP1, CCND1, MEPCE, PHLDA3, KEAP1, P2RY6, AP5S1, LY6G5C, HIRIP3, CCNL2, GTF2I, DKK1, FOSL1, TRPS1, NPY1R, TLCD3A, ASPSCR1, ZHX2, RRS1
